Organism: Homo sapiens
Source: Enrichr library L1000 Kinase and GPCR Perturbations
Set type: genes differentially expressed after knockdown, knockout, mutation or overexpression of the named gene
Resource: https://clue.io/

Up-regulated or higher (300):
FOXRED2, TRMT9B, SLIT3, TERF2, PAOX, APEH, SWAP70, SRSF10, RWDD2A, DLEU2, STX6, TAF7L, HUWE1, BCAT2, C14ORF56, USP33, FOXP3, TBX21, CMAHP, ANKRD17, CCDC9, ABCB9, BEAN1, TCF20, TRIM13,
MX2, ZNF343, RBM3, KCNE2, DPY19L4, CLCN5, RRAS2, DHX29, KSR1, S1PR2, TNFRSF14, ITSN1, RPS4X, MRPL28, RELA, LOC339290, PNOC, CCR7, GK2, PARP3, THAP7, SLC66A3, DCLRE1C, RIC8B, SLC1A5,
HECTD4, DKFZP434C153, ZNF613, CDON, POFUT2, ILF2, SLC25A17, MTMR9, COX7C, FBXL12, FGF21, ZNF506, PTGES2, VCX2, SORBS3, AP2B1, HOMER2, HMG20B, KRT85, IP6K1, NFKBIB, CDK10, YWHAB, FBXW10B, CDCA4,
C5orf22, FDFT1, LOC729164, GPR21, IGHG1, PUS7L, TEAD3, GPR88, FBXW2, FBXL8, NOTCH3, RAB35, SP2, SLC2A9, ENTPD3, PASK, NEK11, TRIP13, TOP3A, ZCCHC14, EVC, POLG, GGA3, RIOK2, MCMBP,
PHF20, PNLIPRP1, BDKRB2, STMN3, AAK1, RAB11FIP1, SRC, PRF1, PARPBP, BIRC3, RNASEH2A, CAMKK2, NECTIN3, FAN1, HIF1AN, CMKLR2, SQLE, PODNL1, BAX, NOL12, WRAP53, NUP37, KATNIP, ANO3, MICB,
NOP2, SMAD4, IER3IP1, NDN, PUS3, MAGEL2, MPP2, AMHR2, ZKSCAN5, RAD9A, GABRB3, DDX31, TMEM267, CDHR5, TMEM186, CCT5, LARP7, CTDSPL, SUGP1, MMP3, ARHGEF17, DUX4L8, COPS7A, POU2F2, CD8B,
TNFSF15, TMCO6, PLGRKT, TTLL1, SOCS3, MRGBP, SAMD4B, NFKB2, RECQL5, CPT1A, KCNJ5, FAM114A2, EXOSC2, RANGAP1, GCAT, SHMT1, SLC49A3, IQCK, TUBGCP2, HMHB1, RRP12, POP1, ABCB11, TRMT1L, METAP2,
ALX3, IL23A, STRAP, ABCA7, SNAI2, URB1, CHST5, LOC100506571, SNRPA, CDK5RAP1, RHOQ, LRPPRC, SLC12A7, CTAGE1, ST3GAL5, SRSF2, BTN3A1, ACTL7B, IGHMBP2, ZMYM1, HMGB3P1, GFRA2, FDPS, UNC5C, CRYBB2P1,
DDX60, ULBP1, MIA2, SEZ6L, UST, MAGEA10, WHR1, TSC22D2, SULT4A1, ZMYM3, SPRR2B, CDK5RAP2, GAS2L1, SH2B1, DNM1, KCND3, ADH5, SCARF1, ARHGEF10L, TRAPPC2L, B9D1, FKSG49, RBFA, DIDO1, KCND1,
SORBS2, SLC16A7, AFF3, MALT1, GPKOW, RNF14, CYP2C8, CRHR1, FANCA, TAF6, KLHL35, RFX2, MED16, PPP2R5B, QSER1, WDR5B, NEK2, AKAP17A, PIGN, GGCX, SHCBP1L, SYNGR3, ASXL1, RIF1, ZC3H11A,
IQSEC1, PYCR3, DBH, NEIL3, NME5, EIF5B, FECH, LOC79015, NCOA3, ST13, ABCA11P, NOD1, NAA80, RGS7, HNRNPA3P1, SKP2, ZNF205-AS1, CYP2B7P, PCDHA2, CRLF3, CHRNA2, TBCC, E2F2, LRRC23, HS3ST1,
PCNX4, RGS14, HEMK1, PURA, CEND1, RBM22, NEUROG1, HS2ST1, ZSCAN9, POLR2A, LSG1, MIA, STXBP1, RPL3, ENTR1, MAPK4, RGS9, STARD8, MATR3, LAIR1, CEP72, RAB27A, SEMA6A, TCF25, TMEM238L

Down-regulated or lower (300):
SOAT2, GJB4, HOXB8, RPL37, CYP3A43, F2RL3, OR10C1, SLC28A2, CLK3, RIN1, HGF, PRO2964, LCP2, ZFY, LAIR2, KCNN3, IRGC, SGCB, OR7E24, RASSF8, PAIP1, RFC1, HTR5A, ZNF516, CDK20,
PNPLA2, BMP3, ERO1B, LY6G6E, ZNF248, LILRP2, PAX4, CCDC15, PLCG1, ID2B, TEX13A, CNPY4, UCP3, MTMR8, AP5S1, SAT1, PRRG2, LDHAL6B, ADI1, LINC00474, KHDRBS2, MAP3K5, CEACAM21, SIRPB1, CDK13,
GTF2E2, RPL3L, TEP1, PLEKHM1, PHF2, AZGP1P1, SCYL3, NUP42, IL37, MYOZ3, INE1, UBQLN3, OR7C1, FGF3, SLCO1A2, APPL2, SCG2, UNC119, LMBR1L, TBC1D22B, TBX10, SEPTIN4, TFCP2L1, ARID4B, BMP2,
CAPN1, RESF1, LILRA4, TADA3, EEF2, BMP8A, SLC5A4, MKRN2, QKI, LOC646934, TIMM8A, KRT23, PHF3, LGALS13, TSPAN12, MTNR1B, FBXO40, NUP160, CLIC1, KCNIP2, MYH6, NPL, KIFAP3, DYNC1LI2, PLSCR2,
SLC12A3, ZNF236, SEMA4G, ERMAP, NRTN, SHANK1, GBP2, OSM, VSX1, PRMT2, SPATA6, SCAND2P, KRT38, PPP3R1, MAS1, EPB41L5, MED8, EEF1A2, CABP5, ADAM20, POU6F1, RGS13, GP6, LOC100131298, RGS6,
DHX34, SBNO1, PCDH1, VEZT, LYPLA2P1, HUS1, MEST, OR2B6, SPTBN5, SACM1L, SH3TC2, KLK15, FOXE3, CROCCP3, SENP5, SLC26A1, PPP1R37, DENND2A, TCP10L3, NDOR1, RNF186, NUP214, UBE2J1, GRAMD2B, SLC25A42,
RPS13, CYP19A1, CACNG1, NR1H3, COL13A1, PTPN22, PRDM13, TBKBP1, MTMR10, DLG3, ZNF440, KCNJ9, CCDC82, TOR1B, GDNF, RPS3A, CWH43, H4C2, TPR, IDH1, B3GALT1, TRPM6, KCNQ1DN, C3orf36, RPL26,
ATP6V1F, GIMAP6, LTC4S, BET1L, FBRS, CYLC1, SEMA4F, LGALS4, ABITRAM, CSNK1G1, DISC1, TBC1D29P, RCC1L, CNGB3, ZMYM6, SUPT6H, PPP4R2, ADRA1D, PTPRE, LIMK1, HAND2, SLC17A5, SPMAP2, ETV3, FAM186A,
IHH, MT4, NECTIN1, PDE3A, PCDHB6, CLCN1, GLRA2, IFNA21, DGKE, AMPD1, PHKG1, CHN2, TPSD1, FAM120C, LMX1B, FLJ11710, SEMA7A, CACNA1B, CD58, MTUS2, GADD45G, GRM8, MECOM, HDAC11, LOC145678,
RPS27, TENT4A, TOPBP1, ZBTB7B, RAX, GJA5, GPR3, HAO2, RPA1, TRMT61B, H4C7, WNT8B, CTNS, HBS1L, ACR, CHRNA9, SCIN, HOXC8, FN3KRP, DEF6, TRPC4, NDUFS6, ZKSCAN4, FLJ11292, LDB3,
LBX1, MYH15, NEUROD4, HEATR6, KRT18, THSD7A, RBMS1, ZIC4, H2BC12, PRMT3, FOXL1, TRIL, FOXA2, H3C1, NT5E, KCNH1, RASGRF1, ZBTB7C, MMP25, FUT5, ZSCAN16, OTUD7B, GLP1R, DUSP13B, PCDHA5,
LINC01565, ATPAF2, NTSR1, DKKL1, URI1, MINAR1, LYZL6, CACFD1, CIITA, ING2, SHH, PFKFB2, BLCAP, H3C6, CDX2, CMC4, GAL3ST4, CD101, CDHR2, KRT81, UFC1, ACIN1, IGHA1, RPL7A, SLC5A7

Set: GPR179 knockdown 96h HCC515
